Organism: Mus musculus
Source: Enrichr library RNAseq Automatic GEO Signatures Mouse
Set type: genes differentially expressed between conditions of a GEO RNA-seq study

Up-regulated or higher (250):
Jun, Hsd3b6, Cxxc4, Cdc123, Rit1, Nrgn, Fat4, Gm18600, Stxbp6, Stxbp4, Tsc22d3, Rab3c, Adamts14, Akap13, Gm13370, Hspa8, C1ra, Dusp18, Nup62cl, Tcerg1l, Ctf1, Barx2, Cfap206, Gm9157, Syt4,
Gm15459, Tpm3-rs7, Mmd2, Lrrc18, Trpc5, Abca8a, Fam227a, Sri, Slx1b, Ets2, Cyp7b1, Rpsa, Nudt2, Cetn2, Chst8, GM17732, Gm14410, Zfp264, Gipr, Idi1-ps1, Cd22, Tbc1d2, Fut8, Tekt1, Armcx3,
Siah3, GM20388, Gm15387, Gm2223, Mterf1b, Bhlhe40, Gm21596, Draxin, RP24-77E13.10, Gm8116, Enc1, Pet117, Rgs16, Scd2, BC035947, Nes, Katnal1, Tdo2, Gm10163, Pcdha8, Ccdc181, Slc67a2, Mc4r, Gnai1, Rps24,
Eif2s3x, Mvd, Gm7334, Gm8399, Akap12, En2, Sertm2, Fst, Iqschfp, Lekr1, Ppfia4, Scpep1, Trmt9b, Rpl15-ps3, Rmc1, Mstn, Hhipl2, Gm9726, Fbln1, Gm26992, Plekhn1, Pcdhb8, Hcn3, Grp, Efcab12,
Mef2c, Akr1e1, Spata18, Glra2, Fbn1, Ermn, Olig1, Anxa8, Gm973, Fezf2, Sla, Cartpt, Slc6a4, St3gal1, Kdm6a, Arhgap4, Fam185a, Crocc2, Kif26a, Pappa2, D930020B18Rik, Pls3, Prss35, Dhrs1, Nrcam,
Sh3bp4, Vgll4, Gm21854, Itpr1, Nwd1, Haus7, Myo18b, Kdm5c, Ncdn, Itga9, Aadat, Lgr5, Vrk2, Noc2l, Celf3, Stmn4, Gm10240, Rps3a1, A330017A19Rik, Tox, Ttf2, Ldb2, Idh1, Rsad1, Ptprz1,
Cap2, H2bc21, Ogfrl1, Col8a1, Acat2, Cadps2, Cep15, Rab27b, Col12a1, Dglucy, Rcn1, Ccdc80, Gm14434, H2-T24, Arap2, Cmya5, Tafa1, Nsdhl, Necab1, Rps12, Uchl1, Erdr1x, Cntn6, Mycn, Rtn4rl2,
Pex5l, Ttc22, Ptk2b, Gpd2, Snx7, Mturn, Ncoa4-ps, Slc1a4, Mthfd2, Fggy, Minar2, Lurap1l, Map1b, Ddah1, Nkpd1, Adamts1, Tshr, Ak5, Chgb, Avpr2, Tektip1, Runx2, Hs3st3b1, Frmpd3, Tle2,
Gm6882, Osbpl1a, Armc2, Lratd2, Ctbp2, B430203G13Rik, Gm9767, Narf, Rbm46, Kcnq5, Ptgfrn, Lonrf1, Gldc, Cdc20b, Nxn, Dnai3, Gm8730, Fyco1, Cnnm1, Hmgcs1, Tbc1d16, Gm15280, Me1, Gm44954, Dtx4,
Adcyap1, Vmn2r87, Aqp7, Nlrp5-ps, Ptprr, Tbc1d5, Rps6ka1, Esm1, Cracr2b, Nat9, Cd99l2, Iqcg, Spidr, Pgm3, Galntl6, Irf7, Pcdhga11, Fgfbp1, Grm8, Gch1, Actrt3, Atp10d, Foxj1, Adamts19, RP24-560O24.2

Down-regulated or lower (250):
1700109H08Rik, 5830417I10Rik, 6430548M08Rik, Abat, Abcc12, Adcy2, Adcy9, Adgrb2, Adnp, Adora2a, Adra2a, Aldh1a7, Alpk2, Amy1, Ankrd53, Anxa9, Ap1m2, Arhgap17, Asb18, Bahcc1, Cabp7, Hpca, Cacna2d2, Camk1d, Carmil1,
Carnmt1, Cbln4, Ccdc85c, Ccn2, Cd247, Cdh9, Cep78, Chst9, Cited2, Cited4, Clic5, Clk4, Cnga2, Cnnm2, Cnnm3, Col23a1, Col25a1, Col5a1, Cplx3, Crabp1, Cryab, Cx3cl1, Cxxc5, D630023F18Rik, Dach1,
Dchs2, Dennd1c, Dgkk, Dlg5, Dlx5, Dlx6, Drc1, Drd2, Ebf1, Ecel1, Echdc2, Egln1, Eif4a3, Epb41l4b, Fam110b, Fam117a, Fam163b, Fam20a, Fam222a, Fgf22, Fgf3, Foxb2, Foxp2, Fscn2, Galnt9,
Gdf10, Gm11346, Gm13071, Gm14756, Gm15772, Gm1604a, Gm17084, Gm17147, Gm17194, GM21961, Gm2707, Gm29427, GM42742, GM43738, Gm5537, Gm6034, Gpr88, Grb7, Grik3, Grik4, Gsg1l, H2-M3, Hba-ps4, Hdac4, Hexd,
Hrh1, Hs3st1, Hs3st4, Hs3st6, Htr1b, Htr1d, Htr6, Hypk, Igsf21, Ikzf1, Inf2, Inpp5a, Ints13, Isl1, Itgal, Kcmf1, Kcna1, Kcnab1, Kcnj11, Kcnk9, Kcnn3, Kdm5d, Khsrp, Klf16, Klhl13,
Lhx8, Lmo2, Lypd1, Lypd6b, Med12l, Meis2, Mme, Mmp16, Mrpl12, Muc1, Myo3b, Neto1, Nexn, Nfatc2, Ngef, Ngf, Ngfr, Nol10, Nos1, Nptx1, Nxph3, Nxph4, P2ry1, Pacsin1, Pate14,
Pcdhga2, Pcnx1, Pcp4l1, Pcsk5, Pcsk6, Pde10a, Pde11a, Pde7b, Pdyn, Peg10, Peg3, Penk, Pgam2, Phc2, Phgdh, Pim3, Plekhd1, Pln, Plxnd1, Podn, Pou6f2, Ppargc1b, Ppp1r14a, Ppp1r14b, Prex1,
Prickle2, Ptpru, Rarb, Rcor3, Rgs2, Rilp, Rnf169, Rnf223, Rnf39, Rnpc3, RP23-253I14.4, Rph3a, Rpl21, Rps12-ps3, Rps3a2, Rps3a3, Rpsa-ps10, Rxrg, Sack1g, Sdk1, Serpina3n, Sertad4, Sfn, Sh2d1a, Shb,
Sirt1, Slc27a2, Slc32a1, Slc35d3, Slc35f3, Slc38a11, Slc7a14, Slc8a1, Slit1, Sp9, Spmip7, Spn, Spring1, Spsb1, Ssh1, Stac2, Stk26, Stk40, Strip2, Stxbp5l, Sv2c, Syndig1l, Syt6, Tarbp1, Tgfa,
Thbs3, Timp2, Timp3, Tle4, Tmem132b, Tmem132d, TMEM28, Tnfrsf18, Tpbg, Tpm3, Trnp1, Tspan2, Twist2, Vmn2r15, Wdr49, Whrn, Wnk4, Wnt9a, Wtip, Zfhx3, Zfp503, Zfp521, Zfp598, Zfpm2, Zxda

Gene list: Sequential Glutamatergic Subtype-Specific Identities GSE142269 1
Study: GSE142269
